Organism: Homo sapiens
Source: Harmonizome dataset CMAP Signatures of Differentially Expressed Genes for Small Molecules
Set type: small molecule perturbation
Association: gene-small molecule associations by differential expression of gene following small molecule perturbation
Measurement: gene expression by microarray

Increased expression (99):
SLC16A3, CPT1A, MATN1, TPMT, SRPX2, SOX4, ACACB, ATP2B4, KLC2, CD1A, GCGR, PER3, TMT1A, MAP4K1, HUWE1, RBP4, CR1, TULP1, CLIC5, CAPN9, ALOXE3, L3MBTL1, CDS1, MEOX2, PRKCZ,
ZER1, PCSK6, BIN1, ZZEF1, TCL6, PIGZ, SPRR1B, CYLD, EXPH5, BAZ2A, LRP2, H2AC18, RASGRP2, JAG1, NPTXR, IL21R, HUS1, PCNX2, ARHGAP44, ST7L, MRPL41, CLEC4M, SLAMF7, SPAM1, HTR3A,
ACP6, MED6, PCGF2, PLBD1, PSMB1, ZMYND11, KIR2DS1, IFNA16, NOS1, FBXO31, ZNF93, CCND1, EIF1, BTBD18, KIAA0087, WWC1, FOXE1, CIB2, PLIN2, CACNG4, TRIL, PPP2R2B, HSPB6, DAG1, ARHGEF11,
BANK1, MINK1, PTCRA, NRF1, IQSEC1, INO80B, LRP1, TNIK, PCDH9, TLN2, BMP7, CHRNB2, DZIP3, PAPPA2, DOP1A, TMCC1, H2BC17, TMEM51, FGD1, PTPN11, KRT81, FAM149A, GUK1, MFAP3L

Decreased expression (98):
IFI44L OPRPN PTPN13 CHM PLA2G3 CNTNAP1 ATP6V1G2 CRABP2 CD82 CHRNA10 PDE12 TCTN1 RBFOX1 TCTN2 OR7E156P KCNS1 DYNC2H1 CEP170B TIAM2 DENND5B HSPB8 A1CF TSPOAP1 TNRC6B ZNF428
ITIH2 RASAL1 CLCN5 TMEM212 IFNA17 LSM14B NCALD ASPN WASF3 ELSPBP1 PLP1 PRR7 PDGFD PNOC LOXL3 TFAP4 TAOK1 EYA3 JHY ZSCAN31 AMDHD2 MNX1 TRIM9 MVP CTRL
PIGQ RPL13P5 BTF3P11 INO80D DCAF13 SPR FOXRED2 TLR8 MICAL3 GPATCH3 REPS2 ZNF480 GIT1 STIMATE RPGRIP1L LGALS4 TNS2 LZTS3 KLF3 PODNL1 PIGL PPM1E SCGB2A2 MBL1P EXD3
KIAA0513 TSC22D4 UPK3A WDR4 AGT CLEC2D IL12RB1 SYCP2 TMEM140 GTF2A1 OMG METRN ARL15 LYRM9 IFI6 RNF39 IQSEC2 LIMD2 FGFBP1 PLD3 HAAO COL15A1 ZIC3

Set: saquinavir-6127
